Organism: Homo sapiens
Source: CM4AI KOLF21J CRISPRi Gene Perturbation Atlas, Harmonizome

Up-regulated genes (243):
OR6B1, SPMAP2L, TUBB1, HTR6, CCL5, TTLL9, ACKR1, LYRM4, AGXT2, SAPCD1, PPARG, KCNE2, TDRD1, NEUROD4, SDCCAG8, PATE2, GIGYF2, CETP, ENTREP3, KLRK1, LTF, PTK6, KCNC2, CD48, ABRA,
CCDC87, RHOXF2, KRTAP13-4, CHRD, GGT6, MPP4, EXOC3L4, KLHDC3, MRPL3, RBBP9, GPAT2, CIMAP2, RESP18, H2AC1, RBBP8NL, PCDHB6, S100A1, LRRC75A, NCF1, GLUD2, FKBP2, CIAO1, FRK, ROPN1L, OSBPL1A,
SLC37A2, OTOP2, COXFA4L2, CIMIP6, CFP, GPHB5, IL12RB1, PGLYRP2, SFT2D3, C20orf202, DDC, EFCAB3, CPB1, PRM1, PTGER4, SLX1A, CD164, CHIT1, SLFN12L, TMEM45B, FIMP1, SIRPB1, PIWIL3, MAP7, SLC10A1,
SLC39A12, SLC30A2, EFCAB14, NCOR1, DIP2B, GATA2, ITPRID1, ZNF679, CHRM4, GEN1, GGACT, P2RY6, SLC26A1, OR2A5, CASP7, IL17REL, GNAT3, EPB41L3, FAM8A1, AMH, KPNA3, PDE7B, RNASEH2B, VSX2, MSANTD1,
SSTR1, RANBP17, MUC13, ASB9, VCPIP1, OR2L2, ADGRF1, PSORS1C1, STING1, GPRC5D, TARM1, GJB1, WFDC1, CIMIP4, PAPOLB, FUT5, IL33, CHRNB2, C3orf80, NT5DC4, FCER1G, RUNX3, AWAT1, CYP2C9, PIH1D2,
DUOXA1, IQSEC3, TSACC, SLC6A12, CLCA4, TAFA3, TREH, CXCR6, TBC1D3L, SLC22A16, C9orf57, ADRB1, DIRAS2, UGT2A1, AKAP5, LRRC56, LRRC74A, LSP1, LRRC37A, ABCD4, DRC5, PLA2G10, CBX4, HERC2, TPSB2,
MUC2, RTN4RL1, TMEM213, SPDYE18, SEC24D, TRIM55, PHLDB1, SLC45A2, PTGDR2, FOLR1, SUPT20HL1, PRF1, GSDMA, EXOC3L1, UBQLNL, NXF1, RGS8, NPHP3, NPDC1, TENT5C, USH1G, SCYL3, KLHL6, HAGH, SETSIP,
SLC17A6, IL1A, ACER1, RGS4, GMNC, KCNAB2, PROP1, CD19, GVQW3, HMGN2, MYH10, C9orf152, MS4A4A, CD55, EPS15L1, TRIM6, APOBEC3H, PUM1, C3AR1, SPDYE11, AMPD1, IFNK, NLRP14, DEPP1, APOBEC3A,
LYL1, E2F7, TRPM8, HNRNPD, ZNF547, HLA-DMB, LDHC, MORN5, BRDT, SERPINB3, LMAN1L, HMGCR, NUTM2D, MRC1, EDDM3B, ANGPTL1, ASIC3, KBTBD3, CCDC78, STX17, HORMAD1, NPLOC4, S100A5, APBA1, TAS2R43,
H4C14, FAM110D, BSX, NUP37, NCKAP1L, GOLT1B, LHX2, ANXA2R, MATR3, TRH, IL22RA1, ADAMTSL5, ARR3, CLCNKB, CNTNAP4, H3C14, GLIPR1L2, GCNT3

Silenced gene: SLC6A8
